Gene set: Ipatasertib_NCI-H661
Species: Homo sapiens
Database: Harmonizome dataset Tahoe Therapeutics Tahoe 100M Perturbation Atlas
Description: Ipatasertib perturbation in NCI-H661 cell line (Tahoe Therapeutics)
Set type: drug perturbation
Association: gene-drug perturbation associations by differential expression of gene following drug perturbation
Measurement: gene expression by RNA-seq

Increased expression (100):
CDH6 CDH10 FOXP2 COL11A1 NCAM2 ZFAND3 RPS12 BMPR2 RPS16 HSP90AA1 RPS8 SEMA3C IGF2 ADGRL2 RPL5 PABPC1 CDH19 PCLO DOCK5 PEG10 STRN3 ANKRD12 ACTG1 HSPD1 PRTG
MEIS2 RPS6 GULP1 ZNF292 TNRC6B RPS3 MED12L PARD3B SOX5 JMJD1C BACH2 RERE MKLN1 WSB1 HS3ST5 RALGAPA1 HMGA2 ENAH XPO1 PGAP1 TOX SCD PUM1 VIM SEMA3A
SNX6 RPLP0 RPL37 LRRC4C RPL31 NFIA DACH1 GPBP1 TENM3 NIPBL ATP5F1B SIK2 POTEF MBD5 MED13L ACTR2 MACF1 SRPK2 ASH1L SPTBN1 UACA GAPDH RBM20 FIGN CSNK1A1
NBEAL1 GNAS KCTD16 RPL30 RBMS3 SRRM2 FOXO1 FAF1 RPL26 CTNNA3 PRKDC HDAC9 NUCKS1 FBXO11 LDHA MTF2 DMD TMTC2 USP25 REV3L AKAP9 RPS13 MBNL1 CDK13 ANKRD11

Decreased expression (100):
FNDC3B, IMMP2L, KDM3A, AHNAK, NEBL, THBS1, CTNNA2, SQSTM1, H1-0, UBR5, COL5A2, SFRP4, HCN1, HNRNPL, NRG1, TMSB4X, MRPS6, TRAF3, RAI1, NCOR2, MTCL1, IL1RAPL1, SAMD4A, DARS1, NPM1,
EZH2, TMSB10, HSPA5, ADGRV1, LRRN3, HMGN2, ZNF607, FILIP1, SAFB2, PLEKHG4B, EXOC1, TNS3, MOB1A, SLC44A5, SRSF7, H1-4, METTL15, KCNQ5, CANX, AGTPBP1, GTF3C1, NDC80, ARHGEF4, USP53, USPL1,
IQGAP1, STAG2, RAI14, ADGRG6, DIP2C, SYTL2, USP49, KIF18A, SART1, GRHL1, LRMDA, ZNF678, UTY, HDAC3, CDV3, DPPA4, PABPN1, ABCA1, PJA2, COLGALT2, AFG2A, BICD1, NDE1, MIDN, CABLES1,
JUN, MAMDC2, DHRSX, ZCCHC17, LURAP1L, PRKAR1B, SLC38A10, KTN1, XBP1, ACTN4, SLC35D2, ARHGAP32, LAMA5, COX15, CCM2, ANXA1, SLC5A3, METTL25, LPIN1, KLHL5, PGPEP1L, SART3, H1-10, TDG, EPHA3
